# LJP005 MCF10A 24H-neratinib-1.11

Organism: Homo sapiens
Source: Enrichr library LINCS L1000 Chem Pert
Set type: genes differentially expressed after treatment with a drug or compound
Resource: https://clue.io/

Up-regulated or higher (140):
VSIG4 CD163 H2AC6 DNASE2 TRIM29 PDCD4 SPATA20 BCL6 GPNMB BCAS3 HIPK1 GCLC HMOX1 SCPEP1 CFLAR TPP1 PLAAT4 SLCO2A1 ABHD4 AKR1C1 ALDH3A1 TSKU MUC1 CYBB FOSB
AP2B1 GATA3 GAA EXPH5 KYNU PYCR1 NPIPB3 PLCB1 ZBTB16 SLC6A8 CST1 CD14 EGFL6 COL5A1 NOTCH3 RASGRP1 SLC7A11 TRIM16 PLBD1 NEAT1 STAB1 TRD IFITM1 MAGEA3 KRT4
PBX1 SLC67A1 KRT8 BLVRB BTG2 F13A1 FCER1G TP53TG1 HCAR3 FBLN1 PROS1 CFD STS IL2RB NUMA1 MXRA5 APOD SLC2A3 VTCN1 LEF1 CCPG1 AIF1 STC1 PLPP2 KRT13
SULT1A1 FPR1 IDO1 ELMO1 MME FGL2 MAP1B G6PD H2BC12 TRAC GUSBP3 WFDC2 NAV2 H2BC5 VWF SLC1A1 SULF1 PHGDH ATF3 MMP12 CCL4 COXFA4L2 NUPR1 ATM ASPN
ADA2 NAMPT TLE2 KLHL24 ACKR3 P4HTM YPEL5 PF4 AKR1B10 SAT1 CA1 PAN2 NEBL ASNS KDM3A CTSD KRT19 XIST SELENOP ZNF652 RAB25 CBS SYNE2 EFNA1 ATP8B1
TSC22D3 AKR1C2 RGCC MAGEA6 RCN1 PTN ZNF91 SLC7A7 CD84 FCGBP GLUL LTBP1 CA12 SERPINA1 C1QB

Down-regulated or lower (131):
- AGPAT5 (1-acylglycerol-3-phosphate O-acyltransferase 5)
- ANP32E (acidic nuclear phosphoprotein 32 family member E)
- ANXA3 (annexin A3)
- ASF1B (anti-silencing function 1B histone chaperone)
- ATAD2 (ATPase family AAA domain containing 2)
- AURKA (aurora kinase A)
- AZGP1 (alpha-2-glycoprotein 1, zinc-binding)
- BIRC5 (baculoviral IAP repeat containing 5)
- CCNA2 (cyclin A2)
- CCNB2 (cyclin B2)
- CCNE2 (cyclin E2)
- CCNF (cyclin F)
- CDC20 (cell division cycle 20)
- CDC25A (cell division cycle 25A)
- CDC6 (cell division cycle 6)
- CDCA3 (cell division cycle associated 3)
- CDCA8 (cell division cycle associated 8)
- CDK1 (cyclin dependent kinase 1)
- CDK2 (cyclin dependent kinase 2)
- CDKN2C (cyclin dependent kinase inhibitor 2C)
- CENPU (centromere protein U)
- CEP55 (centrosomal protein 55)
- CHEK2 (checkpoint kinase 2)
- CKS1B (CDC28 protein kinase regulatory subunit 1B)
- CSE1L (chromosome segregation 1 like)
- CXCL1 (C-X-C motif chemokine ligand 1)
- CYP3A5 (cytochrome P450 family 3 subfamily A member 5)
- DCK (deoxycytidine kinase)
- DDAH1 (dimethylarginine dimethylaminohydrolase 1)
- DDX21 (DExD-box helicase 21)
- DEPDC1 (DEP domain containing 1)
- DLGAP5 (DLG associated protein 5)
- DNAJA3 (DnaJ heat shock protein family (Hsp40) member A3)
- DNAJC9 (DnaJ heat shock protein family (Hsp40) member C9)
- DONSON (DNA replication fork stabilization factor DONSON)
- DTL (denticleless E3 ubiquitin protein ligase adapter)
- DUSP4 (dual specificity phosphatase 4)
- DUSP5 (dual specificity phosphatase 5)
- DUSP6 (dual specificity phosphatase 6)
- ELP1 (elongator acetyltransferase complex subunit 1)
- ENC1 (ectodermal-neural cortex 1)
- EREG (epiregulin)
- EZH2 (enhancer of zeste 2 polycomb repressive complex 2 subunit)
- FANCG (FA complementation group G)
- FEN1 (flap structure-specific endonuclease 1)
- FOSL1 (FOS like 1, AP-1 transcription factor subunit)
- FOXM1 (forkhead box M1)
- FSCN1 (fascin actin-bundling protein 1)
- FST (follistatin)
- GALNT3 (polypeptide N-acetylgalactosaminyltransferase 3)
- GINS2 (GINS complex subunit 2)
- GLIPR1 (GLI pathogenesis related 1)
- H4C3 (H4 clustered histone 3)
- HBEGF (heparin binding EGF like growth factor)
- HJURP (Holliday junction recognition protein)
- HSD17B2 (hydroxysteroid 17-beta dehydrogenase 2)
- HSPA8 (heat shock protein family A (Hsp70) member 8)
- IFRD2 (interferon related developmental regulator 2)
- IL13RA2 (interleukin 13 receptor subunit alpha 2)
- KIF14 (kinesin family member 14)
- KIF20A (kinesin family member 20A)
- KLK5 (kallikrein related peptidase 5)
- LBR (lamin B receptor)
- LIG1 (DNA ligase 1)
- MAD2L1 (mitotic arrest deficient 2 like 1)
- MAP4K4 (mitogen-activated protein kinase kinase kinase kinase 4)
- MCM10 (minichromosome maintenance 10 replication initiation factor)
- MCM3 (minichromosome maintenance complex component 3)
- MCM4 (minichromosome maintenance complex component 4)
- MCM5 (minichromosome maintenance complex component 5)
- MCM6 (minichromosome maintenance complex component 6)
- MELK (maternal embryonic leucine zipper kinase)
- MGLL (monoglyceride lipase)
- MYBL2 (MYB proto-oncogene like 2)
- MYBPC1 (myosin binding protein C1)
- NAV3 (neuron navigator 3)
- NCAPG (non-SMC condensin I complex subunit G)
- NCAPG2 (non-SMC condensin II complex subunit G2)
- NFIB (nuclear factor I B)
- NPY (neuropeptide Y)
- NR2F2 (nuclear receptor subfamily 2 group F member 2)
- NT5E (5'-nucleotidase ecto)
- NUP85 (nucleoporin 85)
- PARP2 (poly(ADP-ribose) polymerase 2)
- PBK (PDZ binding kinase)
- PCNA (proliferating cell nuclear antigen)
- PHLDA1 (pleckstrin homology like domain family A member 1)
- PHLDA2 (pleckstrin homology like domain family A member 2)
- PLK1 (polo like kinase 1)
- PNP (purine nucleoside phosphorylase)
- PRC1 (protein regulator of cytokinesis 1)
- PRSS2 (serine protease 2)
- PRSS3 (serine protease 3)
- PTMA (prothymosin alpha)
- PTX3 (pentraxin 3)
- RAC2 (Rac family small GTPase 2)
- RANBP1 (RAN binding protein 1)
- RFC2 (replication factor C subunit 2)
- RFC3 (replication factor C subunit 3)
- RRM2 (ribonucleotide reductase regulatory subunit M2)
- SERPINE2 (serpin family E member 2)
- SLC20A1 (solute carrier family 20 member 1)
- SMC4 (structural maintenance of chromosomes 4)
- SNRNP25 (small nuclear ribonucleoprotein U11/U12 subunit 25)
- SOX9 (SRY-box transcription factor 9)
- SRM (spermidine synthase)
- STMN1 (stathmin 1)
- TACC3 (transforming acidic coiled-coil containing protein 3)
- TGFBR2 (transforming growth factor beta receptor 2)
- THBS1 (thrombospondin 1)
- TMEM97 (transmembrane protein 97)
- TMPO (thymopoietin)
- TPX2 (TPX2 microtubule nucleation factor)
- TRIP13 (thyroid hormone receptor interactor 13)
- TSPAN8 (tetraspanin 8)
- TSPYL5 (TSPY like 5)
- TUBA4A (tubulin alpha 4a)
- TUBB (tubulin beta class I)
- TUBB3 (tubulin beta 3 class III)
- TUBB4B (tubulin beta 4B class IVb)
- TUBB6 (tubulin beta 6 class V)
- TYMS (thymidylate synthetase)
- UAP1 (UDP-N-acetylglucosamine pyrophosphorylase 1)
- UBE2C (ubiquitin conjugating enzyme E2 C)
- UBE2S (ubiquitin conjugating enzyme E2 S)
- UPP1 (uridine phosphorylase 1)
- USP1 (ubiquitin specific peptidase 1)
- VRK1 (VRK serine/threonine kinase 1)
- YRDC (yrdC N6-threonylcarbamoyltransferase domain containing)
- ZDHHC6 (zDHHC palmitoyltransferase 6)
- ZWINT (ZW10 interacting kinetochore protein)
